Gene set: Chlorhexidine (diacetate)_NCI-H2030
Species: Homo sapiens
Database: Harmonizome dataset Tahoe Therapeutics Tahoe 100M Perturbation Atlas
Description: Chlorhexidine (diacetate) perturbation in NCI-H2030 cell line (Tahoe Therapeutics)
Set type: drug perturbation
Association: gene-drug perturbation associations by differential expression of gene following drug perturbation
Measurement: gene expression by RNA-seq

Increased expression (100):
- ERO1A (endoplasmic reticulum oxidoreductase 1 alpha)
- GRAMD1B (GRAM domain containing 1B)
- HNRNPA1 (heterogeneous nuclear ribonucleoprotein A1)
- PLOD2 (procollagen-lysine,2-oxoglutarate 5-dioxygenase 2)
- TPM3 (tropomyosin 3)
- HNRNPU (heterogeneous nuclear ribonucleoprotein U)
- CALR (calreticulin)
- RPL23 (ribosomal protein L23)
- SAMD4A (sterile alpha motif domain containing 4A)
- APP (amyloid beta precursor protein)
- BASP1 (brain abundant membrane attached signal protein 1)
- IGF2 (insulin like growth factor 2)
- CYP24A1 (cytochrome P450 family 24 subfamily A member 1)
- RPS12 (ribosomal protein S12)
- MYH9 (myosin heavy chain 9)
- FNDC3B (fibronectin type III domain containing 3B)
- SPTBN1 (spectrin beta, non-erythrocytic 1)
- CFLAR (CASP8 and FADD like apoptosis regulator)
- FMNL2 (formin like 2)
- NAMPT (nicotinamide phosphoribosyltransferase)
- SERPINE2 (serpin family E member 2)
- MACF1 (microtubule actin crosslinking factor 1)
- ZNF292 (zinc finger protein 292)
- ANGPTL4 (angiopoietin like 4)
- FAM168A (family with sequence similarity 168 member A)
- RPS3 (ribosomal protein S3)
- LPP (LIM domain containing preferred translocation partner in lipoma)
- TPD52 (tumor protein D52)
- NDRG1 (N-myc downstream regulated 1)
- HLA-B (major histocompatibility complex, class I, B)
- RPL37A (ribosomal protein L37a)
- LDHA (lactate dehydrogenase A)
- SOD2 (superoxide dismutase 2)
- B2M (beta-2-microglobulin)
- DOCK5 (dedicator of cytokinesis 5)
- CCL5 (C-C motif chemokine ligand 5)
- PTPRJ (protein tyrosine phosphatase receptor type J)
- SMAD3 (SMAD family member 3)
- CYTH1 (cytohesin 1)
- HSP90AB1 (heat shock protein 90 alpha family class B member 1)
- CTNNB1 (catenin beta 1)
- SFTPA2 (surfactant protein A2)
- JAK1 (Janus kinase 1)
- KMT2E (lysine methyltransferase 2E (inactive))
- PYGL (glycogen phosphorylase L)
- ASPH (aspartate beta-hydroxylase)
- NAP1L1 (nucleosome assembly protein 1 like 1)
- AKAP13 (A-kinase anchoring protein 13)
- RPL3 (ribosomal protein L3)
- TAF15 (TATA-box binding protein associated factor 15)
- ANKRD11 (ankyrin repeat domain 11)
- RPS7 (ribosomal protein S7)
- DNAJC5 (DnaJ heat shock protein family (Hsp40) member C5)
- HSPA8 (heat shock protein family A (Hsp70) member 8)
- RPL26 (ribosomal protein L26)
- FLNB (filamin B)
- GPRC5A (G protein-coupled receptor class C group 5 member A)
- PDIA6 (protein disulfide isomerase family A member 6)
- ARHGAP26 (Rho GTPase activating protein 26)
- RBPJ (recombination signal binding protein for immunoglobulin kappa J region)
- RPL17-C18orf32 (RPL17-C18orf32 readthrough)
- EGFR (epidermal growth factor receptor)
- SFPQ (splicing factor proline and glutamine rich)
- PTK2 (protein tyrosine kinase 2)
- MAP4K4 (mitogen-activated protein kinase kinase kinase kinase 4)
- PCMTD1 (protein-L-isoaspartate (D-aspartate) O-methyltransferase domain containing 1)
- MYL6 (myosin light chain 6)
- USP3 (ubiquitin specific peptidase 3)
- EEF2 (eukaryotic translation elongation factor 2)
- RPL35A (ribosomal protein L35a)
- ENO1 (enolase 1)
- EEF1A1 (eukaryotic translation elongation factor 1 alpha 1)
- ITGA2 (integrin subunit alpha 2)
- TNIP1 (TNFAIP3 interacting protein 1)
- RPS8 (ribosomal protein S8)
- HNRNPH1 (heterogeneous nuclear ribonucleoprotein H1)
- PARD3 (par-3 family cell polarity regulator)
- MLLT10 (MLLT10 histone lysine methyltransferase DOT1L cofactor)
- IGFBP3 (insulin like growth factor binding protein 3)
- RPS17 (ribosomal protein S17)
- KIRREL1 (kirre like nephrin family adhesion molecule 1)
- DYRK1A (dual specificity tyrosine phosphorylation regulated kinase 1A)
- WAC (WW domain containing adaptor with coiled-coil)
- SET (SET nuclear proto-oncogene)
- NCKAP1 (NCK associated protein 1)
- ANXA1 (annexin A1)
- KTN1 (kinectin 1)
- SIK3 (SIK family kinase 3)
- MRTFA (myocardin related transcription factor A)
- FGA (fibrinogen alpha chain)
- RAB6A (RAB6A, member RAS oncogene family)
- BCAR3 (BCAR3 adaptor protein, NSP family member)
- ZFAND3 (zinc finger AN1-type containing 3)
- YME1L1 (YME1 like 1 ATPase)
- FNBP1L (formin binding protein 1 like)
- EEF1G (eukaryotic translation elongation factor 1 gamma)
- TFG (trafficking from ER to golgi regulator)
- LRRFIP2 (LRR binding FLII interacting protein 2)
- CASC3 (CASC3 exon junction complex subunit)
- TNRC6A (trinucleotide repeat containing adaptor 6A)

Decreased expression (100):
GAPDH, HSP90AA1, VIM, ACTG1, EGR1, FTL, TFPI2, POTEF, SLC38A2, SLC7A11, TMSB10, FTH1, CYP1B1, LOC102724023, MT1F, PABPC1, THSD4, OSMR, NABP1, PM20D1, MT1X, TM4SF1, P4HB, ROBO2, ATP5F1B,
COPA, HDAC9, AK1, PKM, PDLIM5, ASH1L, CITED2, MTHFD1L, PHLDA1, VMP1, USP34, KYNU, RPL19, RPLP0, TUBB, AGO2, ZNF804A, POLR2A, TASOR2, NR4A2, NCOA7, CCT4, RAB10, RPS5, ARIH1,
ZNF644, FBXO11, GNAS, VDAC1, PTMA, TPM4, TUBA1B, RAB7A, HP1BP3, MAP1LC3B, RPS23, RPL8, JMJD1C, NUP98, BICC1, ATF4, SPRED2, MAP3K20, CDK12, UBC, HDLBP, RPS24, RASAL2, SEMA3A, TMEM87A,
RHOA, EIF4G3, SPIDR, HNRNPC, STAU1, IER2, CYB5B, GOSR1, LRPPRC, ASNS, ARF4, ARID2, GART, INTS6, PPDPF, RPS25, IARS1, AP3B1, PHF3, GFPT1, MAP1B, HMGB1, HSPD1, SEC31A, LARP4B
